Organism: Homo sapiens
Source: Enrichr library Diabetes Perturbations GEO 2022
Set type: genes differentially expressed in disease samples or models against controls
Resource: https://appyters.maayanlab.cloud/#/Gene_Expression_T2D_Signatures

Up-regulated or higher (120):
- XKR9 (XK related 9)
- OTC (ornithine transcarbamylase)
- ELOVL3 (ELOVL fatty acid elongase 3)
- SLC10A5 (solute carrier family 10 member 5)
- KCTD21 (potassium channel tetramerization domain containing 21)
- CCDC27 (coiled-coil domain containing 27)
- AGXT (alanine--glyoxylate aminotransferase)
- ASIC5 (acid sensing ion channel subunit family member 5)
- SDR9C7 (short chain dehydrogenase/reductase family 9C member 7)
- TMEM25 (transmembrane protein 25)
- ECT2L (epithelial cell transforming 2 like)
- LIN7A (lin-7 cell polarity scaffold A)
- SLC15A5 (solute carrier family 15 member 5)
- RAB30 (RAB30, member RAS oncogene family)
- LRIT1 (leucine rich repeat, Ig-like and transmembrane domains 1)
- LIPC (lipase C, hepatic type)
- ZAP70 (zeta chain of T cell receptor associated protein kinase 70)
- ASPG (asparaginase)
- NNMT (nicotinamide N-methyltransferase)
- SLC17A3 (solute carrier family 17 member 3)
- SLC17A8 (solute carrier family 17 member 8)
- GRID1 (glutamate ionotropic receptor delta type subunit 1)
- OAT (ornithine aminotransferase)
- SLC25A21 (solute carrier family 25 member 21)
- SLC17A2 (solute carrier family 17 member 2)
- LGR5 (leucine rich repeat containing G protein-coupled receptor 5)
- CHIC1 (cysteine rich hydrophobic domain 1)
- LRTM1 (leucine rich repeat transmembrane protein 1)
- MMD2 (monocyte to macrophage differentiation associated 2)
- DNASE1L3 (deoxyribonuclease 1L3)
- KRTAP13-1 (keratin associated protein 13-1)
- MAK (male germ cell associated kinase)
- LIPG (lipase G, endothelial type)
- SAA4 (serum amyloid A4, constitutive)
- AMDHD1 (amidohydrolase domain containing 1)
- DNAH10 (dynein axonemal heavy chain 10)
- IGFBP2 (insulin like growth factor binding protein 2)
- HAMP (hepcidin antimicrobial peptide)
- CYP8B1 (cytochrome P450 family 8 subfamily B member 1)
- SCNN1A (sodium channel epithelial 1 subunit alpha)
- LRIT2 (leucine rich repeat, Ig-like and transmembrane domains 2)
- CYP1A2 (cytochrome P450 family 1 subfamily A member 2)
- RFX4 (regulatory factor X4)
- TRHDE (thyrotropin releasing hormone degrading enzyme)
- SMAD9 (SMAD family member 9)
- NEB (nebulin)
- PDIA5 (protein disulfide isomerase family A member 5)
- CLSTN3 (calsyntenin 3)
- NXPE2 (neurexophilin and PC-esterase domain family member 2)
- MCM10 (minichromosome maintenance 10 replication initiation factor)
- UNC13C (unc-13 homolog C)
- CYP7A1 (cytochrome P450 family 7 subfamily A member 1)
- PLCXD2 (phosphatidylinositol specific phospholipase C X domain containing 2)
- SERPINA6 (serpin family A member 6)
- PFKFB1 (6-phosphofructo-2-kinase/fructose-2,6-biphosphatase 1)
- FAM89A (family with sequence similarity 89 member A)
- PPP1R42 (protein phosphatase 1 regulatory subunit 42)
- THAP2 (THAP domain containing 2)
- PANK1 (pantothenate kinase 1)
- HYKK (hydroxylysine kinase)
- ADH4 (alcohol dehydrogenase 4 (class II), pi polypeptide)
- CYP7B1 (cytochrome P450 family 7 subfamily B member 1)
- SUGCT (succinyl-CoA:glutarate-CoA transferase)
- GSTT2 (glutathione S-transferase theta 2 (gene/pseudogene))
- ADTRP (androgen dependent TFPI regulating protein)
- GPCPD1 (glycerophosphocholine phosphodiesterase 1)
- ACOT1 (acyl-CoA thioesterase 1)
- ABHD18 (abhydrolase domain containing 18)
- DSG3 (desmoglein 3)
- CYP2U1 (cytochrome P450 family 2 subfamily U member 1)
- FABP1 (fatty acid binding protein 1)
- MAGIX (MAGI family member, X-linked)
- ACMSD (aminocarboxymuconate semialdehyde decarboxylase)
- TBX15 (T-box transcription factor 15)
- GLS2 (glutaminase 2)
- SMYD1 (SET and MYND domain containing 1)
- GPX6 (glutathione peroxidase 6)
- MTMR7 (myotubularin related protein 7)
- RTP3 (receptor transporter protein 3)
- DIO1 (iodothyronine deiodinase 1)
- NAT1 (N-acetyltransferase 1)
- ENHO (energy homeostasis associated)
- TMTC2 (transmembrane O-mannosyltransferase targeting cadherins 2)
- IDI2 (isopentenyl-diphosphate delta isomerase 2)
- SUSD4 (sushi domain containing 4)
- ASPDH (aspartate dehydrogenase domain containing)
- LHPP (phospholysine phosphohistidine inorganic pyrophosphate phosphatase)
- C8B (complement C8 beta chain)
- MEIOB (meiosis specific with OB-fold)
- SPATA22 (spermatogenesis associated 22)
- HHIP (hedgehog interacting protein)
- UROS (uroporphyrinogen III synthase)
- ETNPPL (ethanolamine-phosphate phospho-lyase)
- NPY4R (neuropeptide Y receptor Y4)
- SAA1 (serum amyloid A1)
- NR1I3 (nuclear receptor subfamily 1 group I member 3)
- TPPP (tubulin polymerization promoting protein)
- FSCB (fibrous sheath CABYR binding protein)
- NUDT7 (nudix hydrolase 7)
- SPHKAP (SPHK1 interactor, AKAP domain containing)
- BMP2 (bone morphogenetic protein 2)
- ELOVL2 (ELOVL fatty acid elongase 2)
- TIMD4 (T cell immunoglobulin and mucin domain containing 4)
- PPM1K (protein phosphatase, Mg2+/Mn2+ dependent 1K)
- UPP2 (uridine phosphorylase 2)
- CLEC4G (C-type lectin domain family 4 member G)
- ZMAT1 (zinc finger matrin-type 1)
- SLC1A2 (solute carrier family 1 member 2)
- TBC1D30 (TBC1 domain family member 30)
- AGMAT (agmatinase (putative))
- CPA3 (carboxypeptidase A3)
- CAPN8 (calpain 8)
- SSMEM1 (serine rich single-pass membrane protein 1)
- IDO2 (indoleamine 2,3-dioxygenase 2)
- TAAR2 (trace amine associated receptor 2)
- RESP18 (regulated endocrine specific protein 18)
- HAL (histidine ammonia-lyase)
- HSD17B6 (hydroxysteroid 17-beta dehydrogenase 6)
- SPEF2 (sperm flagellar and cilia associated 2)
- GAS1 (growth arrest specific 1)

Down-regulated or lower (224):
A4GALT, ACE, ADGRV1, AIF1L, AJUBA, ANKRD1, ANLN, ANXA13, ANXA2, AOC1, APELA, ARHGAP11A, ARHGAP22, ARHGEF16, B4GALT6, BCAM, BICC1, BICD1, BLNK, BRINP3, BST1, CACNA2D1, CACNB3, CALML4, CAPSL,
CASP12, CBR3, CCDC120, CCL2, CCL20, CCNB2, CCR1, CD14, CD63, CDH1, CDH17, CDH6, CDH9, CDKL3, CFTR, CIART, CIB3, CIDEA, CLDN4, CLDN7, CLEC5A, COL1A1, COL5A2, CPE, CRIP1,
CTNND2, CXCL14, CXCL5, CYP1B1, DAPP1, DCLK1, DDR1, DMBT1, DPEP2, EFHD1, EGFLAM, EHF, ELF3, ELOVL7, EMB, EPB41L4A, EPCAM, EPHB2, EPS8L3, F13A1, F2RL1, FAM107A, FBLIM1, FBN1, FERMT1,
FGD1, FHL3, FMO3, FSTL3, FUT2, FXYD3, GABRP, GALNT18, GDPD5, GGT1, GIPC2, GLIS2, GOLM1, GP2, GPC3, GPRC5B, GRAMD1B, GSTM3, GUCA2A, GUCA2B, HEPACAM, HK2, HKDC1, HORMAD2, HS6ST2,
IER3, ITGA2, ITGA6, ITGAM, ITGB6, KCNE3, KCNK1, KLF5, KRT19, KRT20, KRT23, KRT7, LAD1, LAMA5, LAMC2, LGALS1, LOX, LOXL1, LRRC8B, LRRN1, LRTM2, LY6D, MAB21L3, MAPK13, MBOAT1,
MFGE8, MMP7, MS4A4A, MTMR11, MUC1, MYOF, NIPAL2, NRG1, NTRK2, NUCB2, NUF2, OBP2A, OLFML2A, OSBPL7, PAK6, PDPN, PF4, PHLDA3, PIK3R3, PKIA, PLAT, PLAUR, PLET1, PLP2, PLS1,
PRC1, PROM1, PRR15L, PRRX1, PSAT1, PTGFR, PTGR1, PTPN13, RACGAP1, RASSF9, REG3G, RGS5, RRAGD, RTN1, S100A11, S100A6, SACK1A, SACK1B, SCARA3, SCN7A, SCN8A, SCUBE3, SDCBP2, SEMA3C, SEMA5A,
SERPINA5, SH3PXD2B, SHC2, SHISA4, SLC24A3, SLC25A24, SLC25A4, SLC34A2, SLC35F2, SLC39A5, SLC44A4, SLC7A11, SLC7A6, SMIM3, SNCG, SPIB, SPINK1, SPNS3, SPON1, SPP1, SPRR1A, SRC, ST14, STYK1, SULT2B1,
SUSD2, SYT14, SYTL5, TAGLN2, TENM1, TES, TGFB2, THBS1, TIMP1, TIMP4, TMC5, TMEFF2, TMEM255A, TMEM45A, TNFRSF12A, TRPV4, TSPAN8, TTC39A, UBD, UMOD, VDR, VIL1, VILL, WFDC3

Gene set: GSE70681 PtenDeletion 15Mnts Mm Chip Liver
Study: GSE70681
